Organism: Homo sapiens
Source: BioGRID ORCS
Library: Human SAM library in lentiSAMv2 backbone (CRISPRa, activation, SAM (NLS-dCas9-VP64/MS2-p65-HSF1))
Format: Pool, positive selection
Genes scored: 18434
Analysis: MaGeCK
Hit criterion: Score.2 (p-Value) < 0.05
Study: Dukhovny A (2019), PMID 31142663

Hits (957):
IFI6, ISG20, IFNL2, IFNLR1, EGLN1, HELZ2, IRF1, CSRNP3, PDE4DIP, PRDM1, NKX2-1, SHFL, RIMKLB, TFPI, UNC79, HYDIN, MPDU1, NT5E, CNTN6, 9142, IFNB1, DUSP5, CEP78, PITPNB, ALDH5A1,
HK3, TTI2, GBP1, CEP55, LRRC49, INSL4, HDHD3, MAEL, RAB3D, ZNF721, TRIM17, MED14OS, NUCB1, OR6P1, CDX2, CORO2A, BTG3, ATL3, IL10RB, OSTM1, CAPN3, FOXI3, family_with_sequence_similarity_19_member_A2, GNG5, TICAM1,
PAIP2, LMBRD1, TRMU, WNT2B, ABCG8, ALOX5AP, EFS, GATA3, late_endosomal/lysosomal_adaptor, AKR1A1, ZFTRAF1, VSTM5, ARHGDIA, MESP2, LPCAT3, ZNF71, SMIM22, SRFBP1, CRYZL1, MREG, CDKN2AIP, TM9SF2, POLR1D, GDI1, SYT11,
GATB, FLVCR2, E2F5, FNDC11, MAF, DEFB127, L3MBTL4, PSEN1, C5, CDYL2, WDPCP, ZNF549, PPP1R18, TRIM25, TRARG1, CFAP47, OR2A25, AOAH, MCOLN3, CYB5R3, RETSAT, SETDB2, SALL3, PI4KB, RPL36A-HNRNPH2,
MAS1_proto-oncogene, CEP120, YIPF1, SLC60A2, NXT1, inhibitor_of_CDK, TGM6, CORT, YAF2, GARIN5A, ADAP2, PIERCE2, EXOSC2, RPL24, LNX2, NCOR2, LILRA5, HES6, PAQR5, GAL3ST1, PGAP6, TSPYL6, TRAPPC10, RUMY4, FZD4,
SETSIP, MAVS, HAVCR1, CRYBG1, CC2D2A, SHC2, EDN1, MRPL54, ZNF407, TXLNB, CIDEB, KLF2, THSD7B, STK16, DAB2IP, KCNJ16, SECTM1, SLC45A1, C14orf180, ADAM28, AWAT2, lipase_F, PCED1A, CPNE2, TRMT9B,
SYNRG, TGFBR2, PABPN1, IL20RB, FKTN, NR2C2AP, UBE2W, HEPHL1, SLC37A3, ACBD4, BTN2A2, FAAP100, PLXNB2, SPDL1, NR2E1, CD59, ZSWIM4, MLH3, LRRC66, PTK2, CIDEC, DEFB114, PET100, SMLR1, PPIL1,
isoleucyl-tRNA_synthetase_2, NRM, SHCBP1L, DUSP4, ZNF350, INTS10, TRHR, ARHGAP11A, actin, HIP1, PUM2, ERMP1, SLC5A9, CCDC73, DFFA, TNFSF15, CNBD1, XPNPEP1, GATA2, NOMO1, SUSD2, RPS6KA3, SLC16A3, MAGT1, NIBAN3,
UBXN7, TMEM186, C3, CCNP, SERPINA9, MTMR10, CFI, COG6, MRPS15, OR52D1, OR7D2, PEX12, PRM2, GPM6A, ZNF668, ring_finger_protein_128, MAG, TTC8, SPMAP2, AHI1, ACTR8, CHD8, PLEKHG5, MLC1, JPT1,
TEKT2, CAT, MTMR1, RAD51AP1, ULBP2, PRPS1L1, OR5J2, RNASE8, CRTAP, TMEM213, TUT7, OR5H1, IGFBP5, CCDC50, PPP1R3A, BCKDK, KDM8, OLFM3, SPT6_homolog, CDC50B, SELENOF, ATP6V0B, NTRK2, METAP2, SHANK2,
ZNF559, SMPD2, PRAMEF18, OR5A1, ATXN7, ATP23, CEP350, GBF1, LCE2A, STAR, ZSCAN5B, STXBP5, CHCHD10, AK1, PAK4, PRXL2A, ARPP21, growth_factor, LCE2C, BTN3A3, NOL10, PTN, CHN1, NELFCD, NCOA5,
PNOC, ITGA6, SLURP1, IFT70B, ITK, FPR2, PSD3, PLEKHG2, USP8, TNIP2, ZNF630, TIPIN, ZNF337, LINC02906, H2AC4, G6PC3, OR11H6, CDC42, ArfGAP_with_SH3_domain, OR10A4, CARM1, NCOR1, TMBIM4, JPH1, NF1,
RTN4R, SPAG4, DNAAF10, YIPF7, OR10R2, OR3A1, SMC4, PLEK, RBM39, IMMP1L, KIRREL1, RPS13, L1CAM, TOLLIP, CDK8, CNTN4, C6, TMEM52B, HGSNAT, LCE2D, GCK, AHNAK, KIAA1671, SMAD7, NADK,
TBX20, KCNK7, SNCAIP, ROPN1, PABPC1, ZNF658, MRPL39, DLAT, KIF5A, OR52L1, C1orf198, ZNF718, PLP1, TARS1, P2RY12, PDCL3, CACNG4, Sec23_homolog_A, GPCPD1, MTRNR2L7, TMEM156, SKIC2, DDI1, EPHA1, KANK4,
RAPH1, SH2D5, ABHD14B, OR12D3, ERMAP, AFF3, C8orf34, DOCK5, IL17F, NDUFS4, PCYOX1L, TRAPPC13, TXNDC8, SVIL, poly(A)_RNA_polymerase_D4, IL21, ABCA4, CFHR4, SMAD6, UGT3A1, HNF4A, VN1R1, XRN1, LST1, INSC,
HHEX, MRTFA, LYRM1, CCDC112, NES, KANK3, NUMA1, RNF20, OR4D2, DNAH2, ANGPTL2, FASTKD1, ATP1A4, GPSM2, FBXO25, RNASE6, VPS35, SNORC, MPPE1, ELFN1, CAMK2N2, OR10G2, CD5, PPP2R3A, TAGAP,
enoyl-CoA_hydratase, ANXA5, GRTP1, TNFRSF10C, SLIT3, KCTD21, ABHD1, COX6C, ITGA8, SLC5A11, FKBP3, SCRIB, KDELR2, SLC35G2, LCLAT1, SERAC1, CWF19-like_2, E2F1, JPH4, PLA2G12B, SERGEF, TMEM138, THG1L, VPREB1, AKIRIN2,
ITPRID1, BTC, RAB40A, CEACAM5, RAPGEF3, KRTAP21-3, PRMT5, HOXC13, MMP26, RHOBTB2, ZSWIM7, CCDC85A, MARCHF2, CLEC7A, KRTCAP2, LONRF1, MT1F, MIA2, MYO9A, OR10W1, RABAC1, UTS2R, WDR90, LONRF3, HPD,
GPR176, USP44, OR10Z1, PIK3C2A, RTBDN, HMGA1, FBXO28, NRGN, autosomal_recessive, HSD17B13, IFIT5, TBPL1, TNS1, C11orf68, LAT2, ATOX1, C9orf152, BACC1, ARPC4, SREK1, CARHSP1, MCM2, KRTAP4-9, LURAP1L, NATD1,
SWSAP1, ZMAT4, OMG, TMSB15B, SLC26A7, HMGB2, ULBP3, RAB39B, ANKH, TDRD12, NRG3, ZFYVE1, BAIAP2L1, ZSWIM9, CDK2AP1, TPRA1, OR2L8, PRDM13, APOA1, LRRC47, NDUFA7, TAFAZZIN, procollagen-lysine, RFFL, HHIPL2,
TIMP2, PPP1R12C, P3H3, REPS1, LYST, ESF1, CEP164, vesicular, ANKRD36, ZNF771, PIGC, FMN2, USP14, ATP6V0E2, CCL3, KCNU1, PRPF31, PRKACA, SLC38A3, IL33R, SYT4, NHS, STK24, KDM1A, VNN3P,
TOX2, CACNA1D, FBXL4, ARSH, PRRX2, MAS1_proto-oncogene_like, FAM120C, CABYR, TRPV6, IFITM5, GARNL3, GLIPR1L2, SLC29A3, VPS37B, STEAP2, ZNF557, GPHB5, ZNF573, FPGT-TNNI3K, VIRMA, LRP1, PCDHB10, SPATA6L, QARS1, lin-7_homolog_A,
CNR1, IFT122, TSTD3P, TRIM16L, TES, KRTAP1-3, UBR2, CYP4F2, ETFDH, RRM2, BCL10, RNASEL, TMEM132B, LINC01587, SORL1, FSIP2, RETNLB, LOX, MAP2K3, TMOD2, LRSAM1, FANCG, LDHA, PPP2R2A, RNF214,
C12orf76, FRG1, KCNA6, TAS2R40, RBM18, CLDN19, ZNF799, CTAGE9, KIDINS220, VPS26A, GUCA1B, SKIC8, LAGE3, RIOK2, TRAPPC2, ACTL7B, FBXW10B, CNTRL, CXCL2, DNAJA3, EVI2A, GSDMC, OR13H1, REP15, TM2D3,
WNT8A, ZBTB39, defensin, STX17, TRMO, OR52N5, SAXO4, UCHL3, FCAR, PLCD1, PER2, CARD9, LCOR, ABCD1, LLGL2, ALKAL1, HIVEP2, HNRNPLL, SLCO1B1, CLEC3A, EZH2, TMIGD3, ITPKB, SS18L2, SORBS3,
WDR74, TNN, CYP2S1, RBM38, MAP3K1, IER3IP1, ZBTB45, STARD3, ACSBG2, NOTO, SAPCD1, RB_binding_protein_9, FBRSL1, DCAF5, SIGLEC14, TM7SF3, AK8, IRAG2, MRPL49, NUP50, RPGR, LMO4, ADK, PWWP3A, GRIA2,
IDH3B, ACTB, HRG, FAM228A, KHDC1L, ADORA2B, IFTAP, PDE3A, SESTD1, DDB2, OR51G2, LRRC8C, TNFSF14, PWWP2A, RPN2, RIOK1, RBM33, GALNTL6, NBPF15, KCTD4, PRAMEF12, PHETA1, DUSP21, RPL21, NFATC1,
ANP32D, GABARAPL2, MVB12B, SIAH3, RASL12, CCND3, C6orf132, TRAPPC5, DYRK1B, SAMTOR, ZNF165, FBP1, HRH2, mucin_4, KRT10, TM4SF20, MYNN, SIRAL1, MEDAG, MYLK4, IFNA17, CBLN2, CDX4, ACSM4, MCUB,
ANLN, CDA, CECR2, ATL1, RHCG, NCOA6, MIOX, RNF138, CIMIP5, CCL16, SLC52A1, ARHGAP42, BMAL2, OR2AK2, REEP2, TRO, GLE1, TRMT61A, SAMD4B, CORO1B, MGAT4D, CAPS2, CD4, SLC44A5, ZFP36,
TEX47, TPX2, MTRNR2L6, FAM120A, GON4L, BTBD8, BTN2A1, HCAR3, KRT26, MED16, MMP7, SCN2B, SHH, SLC15A2, ZNF517, TNFAIP1, DHX9, EIF4B, PLEKHA7, TRIM64C, NSE2/MMS21_homolog, ANXA13, TRPM8, GMEB2, C9orf85,
ZNF395, FAM227B, ZNF587, protein_Z, SPRR2E, PROSER1, SETD5, ZNF333, FTHL17, MEX3B, ARHGEF6, CEACAM18, DEFB108B, MAPT, ASPN, IFI44, CIP2A, NUP37, PRKCD, UBE2U, GUCA1C, ZC3H15, CISD1, ROPN1B, TCERG1L,
CACNA1G, CCDC62, C8G, ATG10, FAM171A1, SLFN14, RASSF10, CACNA2D1, POLR2I, IFNL1, SUGP1, ABCC9, BHLHE22, SLC67A2, ZNF154, FASN, MSH2, TAS2R46, RNPEPL1, TRABD, HOXA11, LEMD3, MIEF1, NFATC2IP, DRD5,
CNPY3, C14orf39, PGRMC1, ZNF449, PCDHA2, C8orf48, GALNS, ZIC5, GTF3C3, NANS, GDF5, MIMS1, ERCC_excision_repair_3, DRP2, PTGER2, FLT4, ETV6, KHDC4, SCARF1, SIRT4, OTUD7A, RLBP1, ADIPOQ, CLSTN2, BMP2K,
GCNT7, FAM184B, TERB1, PMCH, MAPK1, AARD, COMMD7, OR10H1, TFDP1, ZNF597, LINC01619, TRIM73, GLT6D1, STIL, SYT14, DAPK2, LCE6A, TMEM150B, ZMAT5, MTPAP, RIOX1, ASB16, RPH3AL, ZNF114, C11orf24,
CBLL1, GABRR2, OR10G4, SOCS3, ILKAP, NUP153, OR51I2, RPL3, TSNAX, UFSP2, UCP1, VAV2, DNAH10, TPST1, CDKN2B, CCT4, OLFML3, H2AC15, ZDHHC16, beta_1, arsA_arsenite_transporter, CDCA3, BRINP2, TINF2, AMIGO2,
RPH3AL-AS1, MLXIP, SLC25A4, PPP1R14B, IFT52, AMBP, GPR157, BCAM, PTRH2, MNDA, TMED7, LINC02870, CXorf38, PCDH18, PARP12, TEAD1, ARHGAP35, CABP5, CMYA5, FBXO40, IL33, MRAP, PCDH12, POLR3GL, PSG2,
RFX5, SCIMP, TAAR9, UCK2, FUT5, LHFPL2, SLC6A14, ZNF135, FAAP24, CDC40, IGSF9B, TYMSOS, mucin_17, LUZP2, IFI27L2, ZNG1E, DYNLRB1, PAGE2B, VASH2, RFNG, OPA1, MT2A, WDR62, MT1M, TLR4,
FKBP14, OR5AN1, RIC8A, SUMO2, PEPD, STARD9, LGR5, MIS18BP1, RPLP1, MCM8, MANEA, additional_sex_combs_like_3, TBL2, CLIP2, LINC03043, PPP4R3A, TRNP1, SEC16_homolog_B, NMNAT3, ZNF680, KCNK9, PDZD4, TLX3, LRRC73, PCDH15,
TPSD1, DRC12, IFITM2, EAPP, MTRNR2L8, RHD, AKR1C1

Screen: Activation increases resistance to the virus in HuH-7, Virus: Zika virus 0.2 MOI
activation of the hit gene increases cell proliferation in the presence of Zika virus
Cells: HuH-7 (Hepatoma Cell Line)
Setup: Virus Exposure, 10 Days, Virus: Zika virus 0.2 MOI
Phenotype: response to virus
